3d AAA
Rattus norvegicus, Enrichr library TG GATES 2020

Set type: genes differentially expressed in rat or human cells and tissues after a compound
Resource: https://toxico.nibiohn.go.jp/english/

Genes (92):
Wdhd1, Ppp1r3b, Sparcl1, Galnt1, Tmem119, Mapk9, Gdf10, Tomt, Acox2, Rhpn2, Pcmtd1, Rassf4, Mcm10, Fcrla, Aldh5a1, Fyb1, Ncapg2, Nxt1, Prim1, Adh7, LOC100911038, Rtp4, Nsdhl, Rcan1, Efna1,
Znrf2, Atrn, Uspl1, Fads1, Rad23b, Cyp51, Extl1, Irs3, Atp11a, Ccdc86, Zfp90, Acsl5, Hnrnpu, Avpr1a, Bfar, Hexim1, LOC100912041, Trib3, Ripply1, Spats2l, Ptprd, Pdk1, Lysmd2, Pard3, Vegfb,
Lcn2, Osgin2, Hamp, Zfas1, Egr1, Agxt2, Prpf3, Pdrg1, Me3, Akr7a3, Slc3a2, Rfc2, Ghrl, Brix1, Fdps, Syf2, Inhbc, Otub2, Ppox, Pdk2, Pmvk, Acmsd, Spag9, Pagr1, Eef1e1,
Bcl6b, Cfd, Gnl3, Fbxo30, Nampt, Cyb5r3, Akr1c3, Xpo1, Fads2, Plxna2, Bdh1, Cxcl9, Pcsk9, Tmed9, Dnajb1, Slc27a5, LOC501038
